# JPR-3-97-17

Organism: Homo sapiens
Source: Enrichr library LINCS L1000 Chem Pert Consensus Sigs
Set type: genes differentially expressed after treatment with a drug or compound
Resource: https://maayanlab.cloud/sigcom-lincs/#/Download

Up-regulated or higher (248):
MXRA7, PROX1, MPZL2, IGFBP2, CTSO, TCN1, IFI44L, GATM, FMOD, DNAJA3, ADGRA3, NAA15, ZNF185, CDC42EP3, MAP4K4, AZGP1, CCDC47, MAF, HOXC6, CRYBG1, ZNF721, GUCY1A1, DAAM1, COBLL1, EGR3,
KCTD12, GSTM3, BCL11A, ADD3, SPEN, DMD, AGTR1, ZNF302, COMP, INSM1, CXCL14, C7, NOP16, MRPL34, SNAI2, SPARCL1, PRELP, ALCAM, DDX39A, JMJD6, EIF1AX, TUBA1A, MAB21L2, CA2, PTGER4,
GALNT6, MGP, MAP3K5, TEX2, CXCL12, NOSIP, SLC12A2, FAM162A, ARHGAP25, PCOLCE, BSPRY, SYNCRIP, LPP, AUTS2, MYB, TCF4, IGF1, HAUS2, EIF5, STAR, ATP8B1, EFNB2, RAPGEF5, LAMP5, DACH1,
CDK6, IL17RB, SYNJ2BP, COX7A1, TDP1, RC3H2, REEP1, NID1, SPHK1, ZNF573, DAB2, ZBTB20, S100A9, ZNF665, RUBCNL, PEG3, ATP10D, ZNF652, PHLDA1, PSMD6, ERG, MS4A4A, PDGFRA, AK4, ITGA5,
NDUFC1, FABP1, TSPAN12, TLR4, GRB7, TMSB15A, CD93, PTPRO, ATXN7, CPE, ZBTB38, RNF43, FERMT2, RAB14, ADGRF5, ENG, CXADR, SOBP, ZFHX4, SELENOP, HELLS, CLIC5, RNASE1, CIAPIN1, NPIPB3,
ZDHHC6, TPSB2, ANGEL1, SPRR1B, GATAD2A, LHFPL6, PPP2R5E, HEY1, CYFIP2, IL13RA2, FGF13, ZNF160, DIAPH1, DLC1, LMO2, HNRNPAB, CBLB, NDE1, CASP2, SMAD1, F13A1, SDC2, TOMM34, ANGPT2, ITGBL1,
CLEC11A, IFI27, KHDRBS3, NOTCH2, KCTD5, IFI44, PIP, WT1, ADAMTS1, AHNAK, PODXL, ZNF512B, DLK1, PRR11, BFAR, ZNF83, SEMA6A, PLAGL1, PMP22, TNIK, FGF9, ERG28, IFRD2, ARHGEF40, MYH11,
KCNQ1, TPSAB1, CFI, GNG5, CREB1, FST, PPP2R3C, TNC, ACAT2, LAMC2, S100A8, NR2F2, EPS8, SLC39A8, CD36, TIMP3, CEACAM1, COLEC11, GPM6A, ACTN1, BGN, SOX9, PTGS2, MECOM, C1R,
NREP, SPINK2, ZW10, TNFSF13, MAOB, SOX11, RNASE6, CD34, NRN1, FABP4, MAP7, BARD1, CD200, ZNF264, SCD5, DPYSL2, PRUNE2, PRKCA, DNAJC2, TEX10, GREM1, PCDH9, SCML1, DUSP7, PLK1,
GAL, DPYSL3, CDC25A, ZFP36L1, BEX3, TMEM45A, MGLL, PLAT, ELP1, FSCN1, DLD, MEIS1, PTHLH, IL33, ENPP2, CEACAM5, CCL21, SMTN, EPHB3, CSRP2, CAP1, ZYX, IGFBP5

Down-regulated or lower (243):
ABCC4, ABCG2, ABHD4, ACP5, ADA, ADAM10, ADAM9, AGRN, AKR1B10, AKR1C1, AKR1C2, AKR1C3, ALDH1A1, ALDH1A3, ALDH2, ALDH3A1, AMPH, ANXA4, APOBEC3B, APOC1, ARPP19, ASNS, ASS1, ATF3, ATF4,
ATP5F1C, ATP6AP1, BAG2, BIRC7, BTG2, CA10, CA11, CACNA1A, CADM1, CALB2, CAMK2N1, CAPG, CASP1, CAV2, CBS, CCK, CD177, CD2AP, CD38, CD48, CD55, CD8A, CDC20, CDH1, CDK18,
CDKN1A, CHAC1, CHMP4A, CITED2, CNPY3, CNTNAP2, COL11A1, COL4A5, COL4A6, COL5A2, CPD, CRH, CTH, CTSK, CTSZ, CUL7, CXCL8, CYB5A, CYP1B1, CYP24A1, DDIT3, DDIT4, DHRS3, DNAJB2, DNAJB9,
DSP, EAPP, EFR3A, EGFL6, EIF2AK1, EIF2AK3, ELOVL5, ENOPH1, ENTPD1, ERP29, FABP7, FASN, FBLN1, FBN2, FBXW7, FGA, FGB, FGG, FKBP11, FSD1, FTH1, FXYD3, FZD6, G6PD, GABARAPL1,
GABRP, GCLC, GCLM, GCNT3, GLRX, GNLY, GSAP, GSDME, HAMP, HERPUD1, HGD, HMOX1, HP, HSPA6, HTATIP2, IER5, IFT20, IGF2BP3, IGHMBP2, IL2RB, IL32, IMPA2, INA, INPP4A, IRS2,
ITM2C, JCHAIN, KCNK12, KLK2, KLK3, KRT19, KRT7, KRT81, LASP1, LGALS3BP, LGSN, LILRA2, LY6H, MAGEA12, MAGEA3, MAGEA6, MBOAT7, ME2, MICB, MLPH, MMP11, MPP1, MSMB, MTA1, MUC4,
MUC5B, MYBPC1, MYH14, MYOF, MZB1, NAMPT, NAP1L2, NAXD, NBEA, NDRG3, NEFH, NKG7, NLRP2, NPTXR, NQO1, NR0B1, NTS, NUCB2, NUPR1, OLFML3, OLR1, OPTN, ORM1, PAGE4, PDE4D,
PFKM, PFN2, PGC, PIR, PLAC8, PLCB3, PLD3, POU2AF1, PPFIBP2, PROCR, PSAP, PSMB3, PSMB4, PSMD10, PSPH, PTPN4, QPCT, RAB11FIP1, RAB20, RBM17, RCBTB1, RHOQ, RLN1, RRBP1, RSL24D1,
S100A11, S100P, SCT, SELENBP1, SEZ6L2, SFTPB, SIK1, SLAMF7, SLC19A2, SLC50A1, SLC7A11, SMAP1, SMYD2, SORD, SRC, SST, SSX1, STAT6, STK24, SYNGR3, SYNM, TACC2, TALDO1, TBC1D8, TCAP,
TGIF1, TM4SF20, TM6SF1, TMEM135, TMEM14A, TNNC1, TPD52, TUFT1, TXNDC9, UBL3, UBR2, UCHL1, UPP1, WASHC4, WIF1, YME1L1, ZFAND5, ZNF217
